ADRB3
Homo sapiens, Harmonizome dataset LINCS L1000 CMAP CRISPR Knockout Consensus Signatures

adrenoceptor beta 3. The protein encoded by this gene belongs to the family of beta adrenergic receptors, which mediate catecholamine-induced activation of adenylate cyclase through the action of G proteins. This receptor is located mainly in the adipose tissue and is involved in the regulation of lipolysis and thermogenesis. [provided by RefSeq, Feb 2009] (NCBI Entrez Gene Database, 155)

Link: https://ncbi.nlm.nih.gov/gene/155
Set type: gene perturbation
Association: gene-gene associations by differential expression of gene A following perturbation of gene B
Measurement: gene expression by L1000 assay

Increased expression (250):
CCNF, HMGB2, FGFR3, PLK1, POLE2, BAMBI, ZNF395, ECI2, RARRES1, DCXR, KDM5D, HS2ST1, CIT, AKAP7, DSP, THBS1, CXCL14, LIMCH1, NR2F1, TOB1, SCD, SPRY2, SCGB1D2, FASN, LOX,
MAP7, PSRC1, CDC20, NAV3, BPHL, RAB25, IMPA2, SCGB2A2, HMG20B, EIF1AY, GBP1, CASP2, PRKD3, PPP3CA, AQP3, ADM, SLC2A4RG, MYBL1, MUC4, COLEC12, MAP3K5, MARCKSL1, P4HA1, MMP9, MSANTD2,
FOXM1, DEK, SLC39A8, CHI3L1, ZNF185, HOPX, TFF3, EPHB2, DNMT1, GGCT, PLA2G7, PMP22, BUB3, SLC15A2, BNIP3, TARP, H2AX, NR1D2, DUSP2, GUSB, LSM5, ACSL5, DDAH1, ZBTB20, AMD1,
SAMSN1, OLFM1, HMGB3, TIMM22, MEG3, BIRC5, ATP1A2, TMEM14A, YEATS4, DCK, UAP1, SLC37A4, PDLIM5, AKR7A2, DDX3Y, TRIB2, HPF1, CST7, ENPP1, PAFAH1B3, HAS2, UNG, RFNG, APLP2, MTA1,
AQP4, CD36, PRC1, BDH1, NR3C2, NRIP3, ZWINT, S100A2, NEIL3, NUSAP1, NSD2, ABLIM1, PRTN3, PAN2, ARL6IP1, TK1, MTARC1, CUTC, MIS18A, ERBB2, SAP30, HOXC6, ECHS1, CYB561, ASF1A,
CALB2, PIMREG, TMT1A, ENO2, IRX5, MT1E, PITX3, THYN1, CEP43, HBS1L, ICMT, CHEK2, S100A8, ZW10, CXCR4, PCNX4, HSDL2, WSB1, HMGB1, ATF1, HSD11B1, BLTP1, GAS1, H2AZ1, LRRN3,
EXOSC8, CDCA8, RRM1, ACACA, NPR3, ANP32E, MYOF, CCP110, ADK, ERG28, PTP4A2, PTTG1, HADHA, LSS, TPBG, NUP160, PDE4D, LMO3, SYNE1, NUP107, GALNT11, NHLRC2, GZMK, MS4A1, ATP8A1,
STT3A, COXFA4L2, NUCKS1, EIF4E, GSTT1, PARP2, SDHAF3, OIP5, EAF2, ADI1, CLCN4, GLO1, NVL, TMEM158, CSPG5, CD9, VEGFA, CBX1, GRAMD1C, USP9Y, COL2A1, NRGN, POSTN, CDCA3, TFDP1,
TBX3, HPCAL1, ATP2A2, ELP4, PLXNA1, RTN3, KIF20A, SERPINI1, TAF5, TCEA2, ACAD8, NXT2, CAMK2B, TSPAN4, SLF2, HSF2, PAK1IP1, KIF1A, LTBP1, ENO1, COMMD9, S100A4, FANCL, LSM6, IPO9,
PRDX2, HS3ST1, LIN7C, MACROD1, NQO2, APOBEC3B, RAB28, TDP1, ADORA2B, CDO1, MUC5B, KLF10, CDKAL1, MYL1, RPA1, ANXA6, TMEM38B, TMEM14B, PDHX, SKP2, KLHL21, SPECC1L, RXRA, HAUS6, PCYOX1

Decreased expression (249):
TFPI2, XIC, HSPA1A, G0S2, CDKN1A, IFI27, CCL20, BEX4, RELB, SSBP2, AKAP12, CXCL5, FHL1, DEFB1, IL1B, CAV1, BAX, TRIB3, GNG11, FIS1, S100P, CADM1, UCHL1, CX3CL1, SULT1C2,
HACD3, ID3, SERPINB2, AKR1B10, KLHL9, TGFBI, SLC18A1, FXYD5, EGR1, DEPP1, MVP, ADAMTS1, CFB, ATF3, FEZ1, SLC7A7, DUSP4, TM4SF1, TLE4, ZBED2, GNAS, NEAT1, IL32, TNS1, SLPI,
PPP1R15A, ELL2, IFI16, EIF5, MAGEA4, CIAPIN1, POLDIP2, MLLT11, JAG1, KLHL24, ACKR1, JAM3, RBPMS, GSPT2, TIPARP, DUSP3, ASNS, ABHD4, NRCAM, CD200, SLC12A2, HHEX, CYBA, TSPYL5, MMP1,
KPNA4, CPD, ANXA1, PEG10, ALDOB, MAN1C1, MAGEA3, RABAC1, CEACAM6, LRP4, PDAP1, DDA1, USP9X, PRNP, SGCE, GPC4, AGR2, ALDH1A1, KLK10, GRN, CA2, AZGP1, SOCS2, LY96, FLNA,
NID1, TCF4, BID, TNFRSF10B, CES1, KDM6A, TIMP1, GALNT7, TAGLN2, NRN1, TARBP1, GARS1, SPEN, ISG15, PDZK1IP1, SPR, PLVAP, ZNHIT1, E2F5, AP1S1, RNF167, SOD2, GEM, CDIPT, KCTD5,
MX1, ELMO1, ATF7IP, QPRT, HECA, BTG2, LAMP3, SPRED2, GSDME, GPX3, RPS27L, DLST, MMD, DPP8, BAZ2B, IL1A, TRIP6, GAB2, MAP1LC3B, ATP6V1C1, PEG3, PRAME, BTF3P11, ENTPD1, ARHGEF3,
SULT1A1, DEPTOR, ZRSR2, AKAP8L, EIF5B, PSCA, HDGFL3, TP53BP1, VLDLR, H2BC12, BRD4, CXCL10, SLC25A46, STEAP3, MET, LCN2, CLIP3, STC2, IL13RA2, SERPINB7, CXCL2, GPX2, FGF13, LARP6, GANAB,
MAN2A1, SSX1, MCL1, EPHX1, NPR1, ASAH1, NUCB1, COL6A2, GPM6B, RAD23B, MARCHF6, SLC6A14, AQP1, FILIP1L, MN1, FUCA1, WDR45, MICAL1, CRYAB, CCN3, HBP1, IL6ST, ETNK1, CTSC, ALB,
PLLP, SCN3A, GCNT3, H2AC6, TSPAN7, GSN, FHL2, SHB, PALLD, ADCY9, R3HDM4, TNFAIP3, RND3, SOX4, ST6GAL1, TICAM1, TRIB1, MTF2, ABHD6, SPANXD, RAB5C, NAMPT, KMO, NPC1, REG1A,
RAB21, STK26, GPRC5B, CDC34, OSBPL9, RNF44, NDN, EYA1, CAV2, FNBP1, SERPINA5, HSPA6, STX4, FABP4, CLTB, TIGAR, ITIH5, HOXB2, CALB1, CUX1, HSPB1, STAT1, SLC39A14, CORO1C
